# CPC006 WSUDLCL2 6H-at-mlpcn csc-006-10.0

Organism: Homo sapiens
Source: Enrichr library LINCS L1000 Chem Pert
Set type: genes differentially expressed after treatment with a drug or compound
Resource: https://clue.io/

Up-regulated or higher (71):
- ADAM10 (ADAM metallopeptidase domain 10)
- ADAM20 (ADAM metallopeptidase domain 20)
- ADCY2 (adenylate cyclase 2)
- ADH5 (alcohol dehydrogenase 5 (class III), chi polypeptide)
- AGL (amylo-alpha-1,6-glucosidase and 4-alpha-glucanotransferase)
- AK2 (adenylate kinase 2)
- AKR1C1 (aldo-keto reductase family 1 member C1)
- ANK2 (ankyrin 2)
- AOX1 (aldehyde oxidase 1)
- APEH (acylaminoacyl-peptide hydrolase)
- APMAP (adipocyte plasma membrane associated protein)
- ASRGL1 (asparaginase and isoaspartyl peptidase 1)
- B3GALT2 (beta-1,3-galactosyltransferase 2)
- B3GALT4 (beta-1,3-galactosyltransferase 4)
- BMAL1 (basic helix-loop-helix ARNT like 1)
- C2CD5 (C2 calcium dependent domain containing 5)
- C5 (complement C5)
- CACNB2 (calcium voltage-gated channel auxiliary subunit beta 2)
- CD163 (CD163 molecule)
- CD7 (CD7 molecule)
- CDC14B (cell division cycle 14B)
- CDH3 (cadherin 3)
- CLN5 (CLN5 lysosomal BMP synthase)
- COL8A2 (collagen type VIII alpha 2 chain)
- CROCC (ciliary rootlet coiled-coil, rootletin)
- CTF1 (cardiotrophin 1)
- CYP2J2 (cytochrome P450 family 2 subfamily J member 2)
- CYSLTR2 (cysteinyl leukotriene receptor 2)
- DCAF10 (DDB1 and CUL4 associated factor 10)
- DNAL4 (dynein axonemal light chain 4)
- DOCK9 (dedicator of cytokinesis 9)
- DPT (dermatopontin)
- EFCAB11 (EF-hand calcium binding domain 11)
- ENPP1 (ectonucleotide pyrophosphatase/phosphodiesterase 1)
- EPAS1 (endothelial PAS domain protein 1)
- EPHA3 (EPH receptor A3)
- EPOR (erythropoietin receptor)
- GPC4 (glypican 4)
- GYS1 (glycogen synthase 1)
- HLA-DRA (major histocompatibility complex, class II, DR alpha)
- HTR3A (5-hydroxytryptamine receptor 3A)
- HTRA1 (HtrA serine peptidase 1)
- IFNA2 (interferon alpha 2)
- ITGA4 (integrin subunit alpha 4)
- ITGB5 (integrin subunit beta 5)
- JUN (Jun proto-oncogene, AP-1 transcription factor subunit)
- MAIP1 (matrix AAA peptidase interacting protein 1)
- MNAT1 (MNAT1 component of CDK activating kinase)
- MTF2 (metal response element binding transcription factor 2)
- NALF2 (NALCN channel auxiliary factor 2)
- NPEPL1 (aminopeptidase like 1)
- PPP2R5D (protein phosphatase 2 regulatory subunit B'delta)
- PRKX (protein kinase cAMP-dependent X-linked catalytic subunit)
- PSG1 (pregnancy specific beta-1-glycoprotein 1)
- PTMA (prothymosin alpha)
- RASA1 (RAS p21 protein activator 1)
- REEP4 (receptor accessory protein 4)
- RPA1 (replication protein A1)
- RREB1 (ras responsive element binding protein 1)
- SOX11 (SRY-box transcription factor 11)
- TMEM230 (transmembrane protein 230)
- TRAPPC3 (trafficking protein particle complex subunit 3)
- TRIM13 (tripartite motif containing 13)
- TUBB6 (tubulin beta 6 class V)
- UBE2C (ubiquitin conjugating enzyme E2 C)
- WASHC3 (WASH complex subunit 3)
- ZNF839 (zinc finger protein 839)
- ZNF93 (zinc finger protein 93)
- ZNHIT1 (zinc finger HIT-type containing 1)
- ZNRF4 (zinc and ring finger 4)
- ZRSR2 (zinc finger CCCH-type, RNA binding motif and serine/arginine rich 2)

Down-regulated or lower (47):
- PVALB (parvalbumin)
- RAP2A (RAP2A, member of RAS oncogene family)
- SLCO5A1 (solute carrier organic anion transporter family member 5A1)
- IDUA (alpha-L-iduronidase)
- SEC23A (SEC23 homolog A, COPII component)
- LARP1 (La ribonucleoprotein 1, translational regulator)
- L1CAM (L1 cell adhesion molecule)
- BPHL (biphenyl hydrolase like)
- HSPH1 (heat shock protein family H (Hsp110) member 1)
- KRT5 (keratin 5)
- NR2E3 (nuclear receptor subfamily 2 group E member 3)
- CPOX (coproporphyrinogen oxidase)
- ZNF821 (zinc finger protein 821)
- RAB11FIP2 (RAB11 family interacting protein 2)
- CEP57 (centrosomal protein 57)
- KRT84 (keratin 84)
- CD320 (CD320 molecule)
- ZNF586 (zinc finger protein 586)
- PMVK (phosphomevalonate kinase)
- FAIM (Fas apoptotic inhibitory molecule)
- PVR (PVR cell adhesion molecule)
- OPRM1 (opioid receptor mu 1)
- IFT81 (intraflagellar transport 81)
- ZNF862 (zinc finger protein 862)
- SOX11 (SRY-box transcription factor 11)
- CORO1A (coronin 1A)
- RAB5A (RAB5A, member RAS oncogene family)
- DAXX (death domain associated protein)
- G6PC2 (glucose-6-phosphatase catalytic subunit 2)
- CPNE6 (copine 6)
- CD63 (CD63 molecule)
- IKZF4 (IKAROS family zinc finger 4)
- HNRNPF (heterogeneous nuclear ribonucleoprotein F)
- COLGALT2 (collagen beta(1-O)galactosyltransferase 2)
- ZNF83 (zinc finger protein 83)
- NTRK2 (neurotrophic receptor tyrosine kinase 2)
- RRP1B (ribosomal RNA processing 1B)
- HEMK1 (HemK methyltransferase 1, mitochondrial release factors N(5)-glutamine)
- TXNRD1 (thioredoxin reductase 1)
- LINC00115 (long independently transcribed non-coding RNA 115)
- MTMR8 (myotubularin related protein 8)
- TJP1 (tight junction protein 1)
- ACO2 (aconitase 2)
- DNAH3 (dynein axonemal heavy chain 3)
- SATB1 (SATB homeobox 1)
- KLRC3 (killer cell lectin like receptor C3)
- GRK6 (G protein-coupled receptor kinase 6)
